Set: Methylthiouracil_A-427
Species: Homo sapiens
Database: Harmonizome dataset Tahoe Therapeutics Tahoe 100M Perturbation Atlas
Description: Methylthiouracil perturbation in A-427 cell line (Tahoe Therapeutics)
Set type: drug perturbation
Association: gene-drug perturbation associations by differential expression of gene following drug perturbation
Measurement: gene expression by RNA-seq

Increased expression (100):
- SLC38A2 (solute carrier family 38 member 2)
- SLC2A3 (solute carrier family 2 member 3)
- AREG (amphiregulin)
- SEMA3C (semaphorin 3C)
- MED13L (mediator complex subunit 13L)
- PPP6R3 (protein phosphatase 6 regulatory subunit 3)
- TEAD1 (TEA domain transcription factor 1)
- TENM3 (teneurin transmembrane protein 3)
- ZBTB20 (zinc finger and BTB domain containing 20)
- PABPC1 (poly(A) binding protein cytoplasmic 1)
- ERBB4 (erb-b2 receptor tyrosine kinase 4)
- MMP12 (matrix metallopeptidase 12)
- YAP1 (Yes1 associated transcriptional regulator)
- EEF2 (eukaryotic translation elongation factor 2)
- CCN2 (cellular communication network factor 2)
- PDE4D (phosphodiesterase 4D)
- EPHA6 (EPH receptor A6)
- PDGFC (platelet derived growth factor C)
- CELF2 (CUGBP Elav-like family member 2)
- SEMA3A (semaphorin 3A)
- POTEF (POTE ankyrin domain family member F)
- CCNL1 (cyclin L1)
- ITGB1 (integrin subunit beta 1)
- MGAT4C (MGAT4 family member C)
- HDAC9 (histone deacetylase 9)
- ROBO2 (roundabout guidance receptor 2)
- GSK3B (glycogen synthase kinase 3 beta)
- HIVEP2 (HIVEP zinc finger 2)
- HUWE1 (HECT, UBA and WWE domain containing E3 ubiquitin protein ligase 1)
- UAP1 (UDP-N-acetylglucosamine pyrophosphorylase 1)
- DST (dystonin)
- PCBP2 (poly(rC) binding protein 2)
- CPOX (coproporphyrinogen oxidase)
- NFAT5 (nuclear factor of activated T cells 5)
- CRIM1 (cysteine rich transmembrane BMP regulator 1)
- ADGRG6 (adhesion G protein-coupled receptor G6)
- VMP1 (vacuole membrane protein 1)
- STARD4 (StAR related lipid transfer domain containing 4)
- GABARAPL1 (GABA type A receptor associated protein like 1)
- OXR1 (oxidation resistance 1)
- ZSWIM6 (zinc finger SWIM-type containing 6)
- PLK2 (polo like kinase 2)
- PDK4 (pyruvate dehydrogenase kinase 4)
- NEK7 (NIMA related kinase 7)
- FXR1 (FMR1 autosomal homolog 1)
- BRD2 (bromodomain containing 2)
- AXIN2 (axin 2)
- EEF1A1 (eukaryotic translation elongation factor 1 alpha 1)
- CXADR (CXADR cell adhesion molecule)
- HSP90AB1 (heat shock protein 90 alpha family class B member 1)
- CRISPLD1 (cysteine rich secretory protein LCCL domain containing 1)
- EIF4G1 (eukaryotic translation initiation factor 4 gamma 1)
- RAPGEF6 (Rap guanine nucleotide exchange factor 6)
- NDUFV2 (NADH:ubiquinone oxidoreductase core subunit V2)
- BRWD1 (bromodomain and WD repeat domain containing 1)
- AKT3 (AKT serine/threonine kinase 3)
- ATP11A (ATPase phospholipid transporting 11A)
- PHLDA1 (pleckstrin homology like domain family A member 1)
- MPG (N-methylpurine DNA glycosylase)
- WNK1 (WNK lysine deficient protein kinase 1)
- TFG (trafficking from ER to golgi regulator)
- MDM2 (MDM2 proto-oncogene)
- MARCHF4 (membrane associated ring-CH-type finger 4)
- ETNK1 (ethanolamine kinase 1)
- PUM2 (pumilio RNA binding family member 2)
- MEMO1 (mediator of cell motility 1)
- QKI (QKI, KH domain containing RNA binding)
- PHC3 (polyhomeotic homolog 3)
- EGLN1 (egl-9 family hypoxia inducible factor 1)
- PSME4 (proteasome activator subunit 4)
- DSCAM (DS cell adhesion molecule)
- USP34 (ubiquitin specific peptidase 34)
- EXOC6B (exocyst complex component 6B)
- ZFAND3 (zinc finger AN1-type containing 3)
- PICALM (phosphatidylinositol binding clathrin assembly protein)
- NCKAP1 (NCK associated protein 1)
- GASK1B (golgi associated kinase 1B)
- ERRFI1 (ERBB receptor feedback inhibitor 1)
- CLDND1 (claudin domain containing 1)
- TBC1D5 (TBC1 domain family member 5)
- SETD5 (SET domain containing 5)
- VPS8 (VPS8 subunit of CORVET complex)
- PDE4B (phosphodiesterase 4B)
- UBR4 (ubiquitin protein ligase E3 component n-recognin 4)
- COG5 (component of oligomeric golgi complex 5)
- CNOT1 (CCR4-NOT transcription complex subunit 1)
- HERC4 (HECT and RLD domain containing E3 ubiquitin protein ligase 4)
- KMT2E (lysine methyltransferase 2E (inactive))
- SRRM2 (serine/arginine repetitive matrix 2)
- ARHGAP12 (Rho GTPase activating protein 12)
- GPBP1 (GC-rich promoter binding protein 1)
- POLR2A (RNA polymerase II subunit A)
- BIRC2 (baculoviral IAP repeat containing 2)
- TBL1XR1 (TBL1X/Y related 1)
- ECT2 (epithelial cell transforming 2)
- ARL5B (ARF like GTPase 5B)
- KDM6A (lysine demethylase 6A)
- TXNRD1 (thioredoxin reductase 1)
- LCOR (ligand dependent nuclear receptor corepressor)
- SPTBN1 (spectrin beta, non-erythrocytic 1)

Decreased expression (100):
VIM, TMSB10, GAPDH, SCD, PTMA, TPT1, HSP90B1, ACTG1, MYL12B, RPL35A, HSP90AA1, IFIH1, HSPA5, SMURF2, NAP1L1, RPLP1, KPNB1, FTL, RPS6, CUBN, RPS8, NLGN1, RPS27A, AKAP12, SERPINB2,
RPL26, RPL23, MKI67, S100A10, RPL34, RPS3, MYL12A, RPL37A, GNAS, HSPD1, RPL38, S100A6, RPS12, CAVIN1, RPL37, RPS24, CCND1, CANX, PRDX1, RPL19, TM4SF1, TPM4, PA2G4, RPS29, HMGB1,
ANKRD12, VDAC1, ALDH1A1, ENO1, BRI3BP, RPS19, YWHAB, TMEM41B, RPLP2, RSL1D1, HNRNPD, RPL36A, KLF6, ITGA2, ERO1A, YBX3, CLDN1, RPL12, RPS27, RPL11, SLC38A1, TMEM123, PITPNC1, LOC112694756, SMC4,
NR2F1, LOC102724023, TUBA1B, RPL9, RPS13, TUBB, RPS21, TFPI, HMGA1, AHNAK, PDIA3, RACK1, HNRNPAB, DEK, HSPB1, RPLP0, PSMA7, FUS, SEPTIN7, CENPF, RPS14, RPL31, CALM2, GCG, NAV3
